# CRCGN009_HEPG2_24H:L07

Organism: Homo sapiens
Source: Harmonizome dataset Carcinogenome Chemical Perturbation Carcinogenicity Signatures
Set type: small molecule perturbation
Association: gene-small molecule perturbation associations by differential expression of gene following small molecule perturbation
Measurement: gene expression by L1000 assay

4,4'-thiobis(6-tert-butyl-m-cresol) 40.0 um perturbation at 24 h in HEPG2 (Carcinogenome)

Increased expression (1000):
TRAPPC6A, CCNA1, MSRA, FCHO1, LCN2, UBQLN2, TCEA2, TIMP2, GHR, CRELD2, CEBPD, PTGS2, SHB, CPSF4, PNKP, CORO1A, TERT, IFNAR1, ATP11B, NR1H2, MLLT11, DNM1, PTPRK, RAB11FIP1, RPL39L,
HEBP1, ST3GAL5, CYCS, BZW2, CAPN1, RRS1, ALDOC, TENT4A, TMEM109, STIMATE, DPH2, MMP2, NOTCH1, BTK, C2CD2, CIAO3, FBXL12, SOCS2, FAIM, IL1B, FUT1, DFFA, PTPN1, LOXL1, ITFG1,
PAF1, DYRK3, RAI14, INPP4B, GFOD1, CCDC92, WASHC5, CDC45, PRKCQ, H2BC21, BUB1B, ARL4C, E2F2, SLC35A3, HOXB1, ZNF589, ACVRL1, TSC22D3, SNX7, TBC1D17, KIF26B, SLC16A2, SOX2, PRR15L, STK10,
SORBS3, ARHGAP8, VAV3, CCL2, RBM41, RGS2, CBR1, EMC10, PRRG3, CSNK1E, TGFB3, ARID5B, CHAC1, SYP, NOL3, PMAIP1, CXCR4, PRKX, SFTPB, INSIG1, P4HTM, LIN7B, TMEM35A, TAC4, FZD1,
SH3BP5, TAF5L, PRSS16, PIK3CA, PAX1, ARMCX4, JCAD, TRIM13, PMM2, CPLX3, EMX1, DRP2, PLA2G4A, GPC1, SQOR, EML3, ALAS1, CDC42EP3, MOCS1, PPP2R5E, SNAI1, IFT22, SSTR4, PRKAG2, TYW2,
GRIK4, CDK3, COL8A2, NR5A1, HERC6, SV2A, SLC35A1, IKBKE, OMD, EDN1, PACSIN3, MAP4K2, ZBTB3, CD9, GPR27, SLC28A1, SLC27A6, PSRC1, ARHGEF9, EPS8L1, SLC20A2, STX4, DNAJB5, AJAP1, CACNB3,
PTK2B, SPATA7, ZNF839, PTGIR, SLC5A2, OXCT1, SCN8A, PRTN3, PLP2, GJB5, CRYBA2, PELI1, GDAP2, TIPARP, RAC2, TDRD12, RAB21, CDC50B, HDGFL3, GHRH, SIGLEC9, TNFAIP8L2-SCNM1, ELMO3, GRB7, GRIN2A,
MOB3B, COQ8B, PPP6R2, DKK3, PCDHGA9, EPHA3, COG2, DMTF1, DUSP4, PSME3IP1, GNB5, SLC15A3, SLC9A3, EGF, VENTX, PCDHB1, COL4A1, RTL8A, AANAT, NXPH3, ZNF331, CYP17A1, CLIP3, RIPK4, RFNG,
P2RY4, MTFR1, HYI, ADGRG1, H2BC12, CLDN14, MUC1, GJA3, ZNF768, MOK, CEBPZ, MRAS, FSCN2, VAMP1, LSR, S100G, ADRA2B, PCDHA6, DSCC1, EYA3, EPN2, PROP1, PPP1R13B, ITGA8, GNAT2,
PPIE, APOBR, PTPN6, SOX21, PRDM14, ZBTB48, PLAAT2, MYL9, RTN2, DDX11, PARP6, USP7, NFKBIE, ST6GALNAC5, PLA2G2F, CYB561, HTR3B, PTCD2, TRAPPC14, TBXA2R, SULF1, KIF2C, SLC6A12, GPRC5D, CLDN7,
MIMS2, NPY4R2, APOL5, SCN2A, POLM, HTRA1, SLC22A2, RBM15B, RHBDL1, SPINT1, ZNF692, CDKL1, RFTN1, TREH, OXT, OR10H3, ROBO3, PIK3R5, AURKB, TOM1L2, TESK1, VTCN1, GNAT1, PSG5, TAS2R3,
RECK, CDHR5, PEX11A, CEP70, ZNF154, IGFBP3, OVOL3, GNG13, RFX3, IL36R, KLK8, CLEC5A, TIMM50, SWAP70, FGF23, PPEF1, JAG2, IKBKB, LMAN1L, SNPH, SLC4A3, CCRL2, KCNK5, RAPGEF3, MAPK12,
LTBP4, FRMPD4, TEF, LRRC32, HSD17B6, PAFAH1B1, CYTH2, FEZF2, GDF3, CA7, FOXH1, RFX1, OR2H1, LYN, ALX3, SARM1, SEMA3E, RAD54L, FN3K, INA, INSRR, RASA2, GRPR, KIFBP, GPR176,
ZNF180, SHC3, PRKCE, ZNF79, ZNF225, ARMCX1, UNC13A, TRAP1, PRSS23, STEEP1, CUEDC1, MAMLD1, PCDHGA1, ATRNL1, KCNC4, MYBL1, MKRN3, PTGER2, S100A4, HMHB1, IFT27, MCOLN1, HDAC9, G6PC2, CD200R1,
TPSD1, BMP10, CTBP2, FGFBP1, COL1A2, SLC8B1, RIMBP2, ADCYAP1, FAM234B, FBLN2, SCN10A, IL36A, FAM20B, USP53, CDKL3, BCL2L13, PTMS, MEF2C, SRI, TACR3, TMEM40, P2RX6, ANXA1, NFATC4, CASP10,
DPYSL3, ZNF514, PDE6A, BACE2, NALF1, IER5, DNMT3A, MMP24, AKT3, AIPL1, RAB11FIP2, AOC1, KIAA0319, TOR1A, PRSS22, SLC34A1, LGALS13, DCAF10, LIN37, MAPK11, PRELP, CCKAR, TRPC4, HTR1B, LRRK1,
ST8SIA3, RASAL1, RASL11B, FAAP20, TBX5, HCN4, KCND1, SATB1, CHST4, RASL10A, EMP1, TICAM1, TEC, CAB39L, KCNQ4, SDK2, PDZD7, S1PR2, GPR173, CACNA1C, CRLF2, VPS35L, RBM8A, ARHGEF4, TGM5,
SYNPO2, KCNA10, OPN1MW3, GDPD5, ZNF235, PDE5A, NEUROG3, GPR75, AIFM2, STARD8, TMEM158, CUBN, ANTKMT, GABRA4, LRFN3, IGFBP5, TUFT1, TASL, SCRT1, BLK, SPON1, PRKG1, PRKCI, FOXB1, ZBTB39,
FSTL4, TRHDE, AP3B2, PLSCR1, ASIC3, FAM246A, YPEL5, AMELY, CNOT3, PITPNM3, RNF170, LHX3, OR1D2, IL10RB, CCNH, RARG, TMEM53, MMP17, CYSLTR2, IFT54, PLK3, TRIM2, NIT1, POM121L2, RCBTB2,
SPEG, CHRNG, ABCA4, SERPINB2, EFCAB14, DGKA, ITGA1, PCDHGA11, CBX7, PGAP4, KLF13, OR3A3, CRIPTO3, ALPG, NIPSNAP3B, SPIDR, ESRP1, CTSD, OR10J1, NOX4, NEUROG2, PGLYRP4, SREK1IP1, PMCH, FGF5,
KLF8, BEST2, TRHR, KCNJ5, SCN3A, ADCYAP1R1, ARMCX5-GPRASP2, GAS6, TRAIP, CC2D1A, DENND1B, MRLN, KLHL1, EMILIN2, FGFR2, H2BC15, ETHE1, SLC52A1, SH2D3C, CTNND1, FGF6, ARHGAP22, EXO5, MAPK7, MEST,
DUSP11, CHRM5, KCNB2, FILIP1L, ZBED2, AUNIP, SLC17A5, S100A5, RGCC, FBXL7, GJA5, GPR37L1, SPATA31A3, CACNA1F, NDRG4, E4F1, DNMT3L, ACAP2, CCR9, TRIM56, DCAF4, GPR12, INHBA, MAGI2, THSD4,
ONECUT1, KRTAP2-3, PLEKHF1, HHLA1, PRDM12, DENND2D, BARX1, ELAC1, DLX4, CSDC2, EPHB1, APP, H2AP, ZNF613, POU6F2, CALM3, TOP6BL, SUPV3L1, CPLANE1, RUSC2, ZNF549, ATP6V1B1, NRG1, NACAD, PTK2,
SPINT4, RGL4, HCRTR1, TIMM22, C2CD2L, MAU2, NTNG2, KANSL3, ZNF623, GNG3, PAFAH2, NCS1, TNFRSF11B, SUSD4, WNT5B, PLEKHG6, DNAH2, SLC22A14, MAGIX, SHC2, TP73, FSHR, KCNJ1, GFOD2, ZNF33B,
MTMR11, PPIL6, CHKB, MYO3A, TAS2R4, SZT2, FGF18, DCAF16, RXFP3, CNTN2, PCLO, PRRG4, HAO1, GABRR1, KCNK12, PCDHA2, SBDS, ATP10D, GRIN2B, GRID2, RNF25, SLC24A4, UPB1, GUCY2F, GHSR,
EFHD1, GJB4, TMEM8B, EXT1, SLC27A3, COA7, CRIP2, CEMP1, KCNA1, TRIM3, TEK, CNTFR, CDKL5, IFT38, MYCL, DOC2A, SIRT3, GREM1, SPSB1, CEP41, ANO2, PYDC1, LOC102725023, PRDM11, ORC3,
TAF2, TMEM223, N4BP3, TM9SF3, KL, PRSS50, RAI2, LDOC1, MTNR1A, IKZF4, LMOD1, PDE6B, FMNL3, NOPCHAP1, MICAL3, ZNF74, GPR132, KCNJ4, H1-3, CDX4, SCAI, SAMD4B, TACR2, DPYS, RASA3,
STON1, NOVA2, PSG11, GCNT4, GALP, LMX1B, OR5I1, ITGA5, PTGER1, CRYGA, ZNF175, SLC22A8, GALNT8, EFR3B, SLFN12, DBF4B, CHRM2, IFT140, OMP, BAX, HAO2, CRX, BEX4, WNT7B, BCL11A,
PNMA3, DTX3, GPR50, AQP7, STARD5, ATP1A3, CAMK1D, CETN1, CTIF, GP9, OR12D3, LGALS9C, KCNE2, TRIM46, DOT1L, ZNF34, CAPN9, GLT8D2, PSPN, ADAM11, TFAP2A, ECM2, LINC02210-CRHR1, DYRK1B, LARP6,
CTRC, RAG2, COLEC10, ZNF112, PAPSS2, CAMSAP2, PFKFB3, OPA3, COG7, ZFP36, ZIC3, KCNMB3, ZNF221, ABCA7, KRT83, B3GALT2, KRTAP5-3, OR1E1, VAV1, PLCH2, TRPM6, ARC, KCNB1, ATOSB, SRY,
PTPN7, FLT4, CDADC1, ACSM2A, VIPR1, TIAM1, LPAR2, RBPJL, RGS19, SEMA3D, POU3F3, SYNPO, RIC3, MZF1, POLR1B, H2BC6, PSG2, CDK10, MCHR1, CALHM2, MC3R, CPNE6, REM1, ZNF804A, BHMT,
PRRG2, AGAP2, MAGEH1, ECM1, ARHGAP11A, KCNH6, DRC11, IPO9, ATP2B3, SSTR3, TSKS, NIPAL3, TRIM22, HSF1, KCNAB1, CCDC57, DOC2B, AKAP5, HROB, RAB3B, PDE12, FAABTP, EFNA2, SYNDIG1, VSX1,
TAF5, PRX, KIR3DL1, HECW1, OCM2, IL37, FFAR3, TMLHE, FSD1, MAP7D3, CYP11B1, FKBPL, SLC9A2, LRRC49, TBX1, CAV2, SCRN3, HOXD12, CHRNA4, ZKSCAN3, NRP2, ADRA1A, ATP6V1C1, BDKRB1, KCNA5,
PKD2L2, NEU2, RLBP1, GPR21, CEND1, NDUFAF5, HPGDS, NLRP2, FLT1, CALCRL, VWA7, LDHB, P2RX3, KIF17, HTR1A, ZFYVE26, NCAPD2, IL25, CABYR, KCNG1, TDRKH, HOOK3, UST, HTR1E, SH2B2,
CABP2, PCP4, ZNF257, PFKFB2, GJD3, AP3M2, H2BC17, PTPRN, B3GALT4, RAG1, TRPC7, CAMTA2, ERMAP, ZIM3, AMIGO2, TULP2, LOC124900193, SCN3B, BICD1, PPARD, SLC18A2, CLIC3, CASR, LBX1, TNNT1,
CA4, NTRK1, LUZP4, MSR1, FGF22, TES, KLK13, RRAS, GPR161, CLN3, UGT1A8, HOXA6, CREBL2, JPH3, SLC34A2, EPN3, MC5R, TMEM80, PRAMEF10, GNL1, CHRNA10, ARL4D, FAM204A, TAF6L, LINC02854,
EML1, ATOH1, IL19, MPC2, IVNS1ABP, TCF7L1, ISYNA1, TRPC6, MAP3K10, OVOL1, CCL7, PRDM9, OCRL, SIGLEC6, FOXD3, RAB40A, TNFSF8, NOTCH3, JADE3, BAMBI, PLA2G2E, HOXB8, PLD2, PDE6H, HUNK,
KCNE1, TNFRSF11A, HSFX2, HOXC4, AVPR2, PTPRF, ITIH1, NEUROG1, EFNB3, ARPIN-AP3S2, H4C7, MSI1, GALR2, KLHDC8A, TAS2R13, GFM1, ZNF559-ZNF177, ZNF701, ZNF500, PODNL1, TP53BP2, SLC43A3, MAN2C1, MSN, CYB5R5,
APBB3, CCND3, DSE, GPR87, DOCK3, SYNE2, PACC1, TESK2, PTPN21, ABCF1, OR11A1, PTPRB, FAT2, JHY, PRH1-TAS2R14, SLC2A11, PLA2R1, SLIT3, HCFC1R1, NEU3, MKNK1, ZFR2, ADORA2A, NHERF2, CCDC25,
ERBB4, MAPK8IP1, PTPRU, BCO1, FGF16, TLX2, PPP1R37, ANKRD6, OR2J3, DDR1, HSPB3, PCK1, USP27X, SLC28A3, GALNT3, MYOF, GABRQ, KCNIP2, ZNF345, L2HGDH, EID1, CSF1, KRT32, PALM, ZNF132

Decreased expression (1000):
RPS4Y1, PSMG1, MRPS16, LRPAP1, TM9SF2, B4GAT1, TWF2, PIK3R4, HYOU1, PRCP, GALE, DHRS7, CNDP2, NISCH, TIMM9, PPP2R3C, ETFB, ASCC3, ANKRD10, SNX6, FABP5, ABCF3, PCBD1, ENOPH1, CRYZ,
PYCR1, CDK4, TOMM34, GDF15, C5, CD320, SPAG4, FASTKD5, CEMIP2, TSPAN4, GLOD4, LBR, RRAGA, SLC35F2, SCAND1, SLC7A5, MYC, NFKBIA, TCTN1, CARMIL1, SKIC2, PROS1, MRPL12, STK25, PARP1,
RNASE7, TXLNA, SRP54, LSM6, STAMBP, ACOT9, RPIA, RPP38, PLOD3, SLC35B1, HSD17B10, GAA, BLVRA, ZDHHC6, KLHL21, PLEKHJ1, MRPL19, ABCB6, CCT7, UBE3C, STUB1, GNAS, GTPBP8, HMGA2, NCK1,
CLTC, NUDC, TERF2IP, BLMH, TCERG1, FIS1, IDH1, NNT, IER3, SEC23A, CASC3, AKR7A2, AFG3L2, APOH, BST2, CMC2, MRPS7, CCNA2, EAPP, ADO, XPO6, CEBPA, PEBP1, SDHB, ANXA7,
DHX29, CASP7, JPT1, GLRX, LYPLA1, RPS15A, MBNL3, LOC112694756, SLC2A8, ARFIP2, HSD17B11, EMID1, CST3, CCT4, SCCPDH, CRYL1, HNRNPF, UGDH, FUCA1, CHEK1, HSPD1, SEC61A1, HAT1, RPL23A, FOSL1,
PSME1, POLR2I, ODAM, ANKRD17, EML4, LYRM1, CDK1, APOA1, CHMP6, COPB1, KDELR2, POLR1A, AKAP8, NLRP2B, STMN1, UQCRQ, HERPUD1, COASY, PGRMC1, BCL7B, PTPN12, ITIH2, PSMB1, TOP2A, RPS15,
PXMP2, CHMP4B, RPLP1, DCK, PGM1, TIPIN, HDAC2, NAP1L4, JMJD6, TXNDC5, RPS6, ATP1B1, BDH1, RPL41, DAG1, PUF60, TGFBR2, RPS29, CDC20, RBBP4, SLC5A6, UTP20, TRPC4AP, POLR2G, SRPRB,
FPGS, MRPS2, MYDGF, MGST2, GRWD1, TATDN2, ALDH18A1, GTF2A2, IGFBP1, APOC3, SLC25A46, CNPY3, POLR2F, GMDS, IDE, IQGAP2, PLOD1, ELAVL1, PPM1H, PARP4, TRAPPC4, POLR2B, RNPS1, EXOSC8, RFC2,
AHSG, RPS18, NOLC1, RPLP0, TESC, AASDHPPT, APOB, EEF1A1, SNRPG, UBP1, ZNF556, KRT10, STAT1, PSMA3, TMCO1, MTTP, TIMM13, RPL32, SSR1, ZNF443, RPS3A, NCOA4, PSMD10, MLEC, TACC3,
NPC1, NCK2, ZWILCH, COMMD1, GGNBP2, PCM1, RBM15, ATP5IF1, CARS2, ATP6V0B, RPS23, MRFAP1L1, RPL7A, ANXA5, YTHDC1, SERPINC1, PMF1-BGLAP, FKBP3, PLK1, SERPIND1, EDF1, LASP1, RPS17, APOA2, EBNA1BP2,
CDC123, MARCKSL1, MRPL23, RPL39, TMX1, PIP5K1B, PTGDS, UGT2B28, ATMIN, RPS19, SELENOP, SELENOF, CSTF3, CDKN2A, ARCN1, NUP85, ETV4, RPL36, LRRC20, MAPK1IP1L, ANO10, ASPSCR1, MBL2, TSTD1, ACAA1,
CCL19, SOBP, ERH, PTGES3, SAA4, PRDX4, TSPAN3, IGHMBP2, BUD23, TFPI, PLA2G2A, REV3L, CARM1, BLCAP, NDUFA1, PSME2, RPS27, NUTF2, RNF4, BZW1, PTER, MAP4K4, MTG1, RPS10, RPL21,
RPL36AL, KIF14, RALB, RPL9, BAZ1A, UBB, SLC20A1, ANAPC5, THRAP3, ERBB2, ENTPD6, RTRAF, AAR2, CEP43, UPF2, RPS13, FKBP11, TFDP1, AGMAT, CDKN3, ZNHIT3, GAK, CHSY1, ECHS1, DMAC2L,
DDB2, COMMD3, TRAPPC2L, CHPT1, SNRPC, CBX3, SLIRP, SCARB1, COL9A3, SSUH2, SCML1, TUFM, EIF3B, LPGAT1, MNAT1, IGF2BP2, MRPL46, EMC8, TOMM70, TSPAN14, SNRNP25, UQCR10, CAB39, GCSH, SULT1A2,
PLIN3, IBTK, ABCE1, ASDURF, RPL6, ZNF106, CCT3, PSMB10, UBA6, STT3A, RPS12, FAM216A, RPP30, RELN, SBNO1, ELOVL2, RPL37, RXYLT1, CEP76, DPM1, SLC37A4, RSRC1, RPL7, IL32, RPS27L,
CENPN, DCTD, CDK6, CTR9, ASF1B, CYTH1, DYNLRB1, PPIA, AMBP, ABCC2, NR0B2, SUB1, IPO5, ARL6IP1, EIF4H, MUL1, HMGN1, DSG2, ISOC1, KDM1A, MAPK6, GRPEL1, MAP3K4, SLC43A1, TNFRSF10B,
SLC39A6, MFAP1, SERPINA7, TCTN2, OLA1, MRPS22, GPATCH8, COLGALT1, INTS3, ATOX1, ARGLU1, EED, MCUR1, TIMM8B, ZCCHC24, PRPF39, TMEM248, SEC24C, NRBF2, SLC25A10, SEC24A, INPP1, IFT25, DHRS11, ATP7B,
TEX264, EVL, SLC30A10, CTSC, CTNNAL1, ASAH1, MELK, DCPS, SRMS, IST1, HKDC1, RPL27, ORM2, SERPINE1, CPVL, EZH2, CHMP1A, RBKS, AKT1, RPS4X, ENDOG, PCYT2, ABT1, RPS2, PAICS,
NEDD8, PRMT3, SSR2, MTHFD2, SMARCA4, MPC1, TFB1M, SNAPC1, MAGED2, RPS25, B3GAT3, ZNF593, RPS6KA1, ITGB5, TBCB, LDHD, RPS26, IGF2R, FTL, NDUFC2, TSPAN6, POLR2L, NCOA6, DYNLL1, MACF1,
FGL1, SF3B5, GLT8D1, DTYMK, COX17, MED28, CDK7, SERPINA3, CPNE1, SF3A1, DNAJC3, ARPP19, TBC1D16, RPL35, ECI2, AGA, CNPY2, IP6K2, SERPINH1, SLC27A2, TP53, SEC13, B2M, SLC35D2, PGAM4,
PPP1CA, STX1A, TUBG1, YTHDF2, PTP4A2, PGC, DHRS2, LGMN, DUSP6, RNMT, ALOX15, GYG1, NDUFS5, MORC4, RPL14, POLR3K, SCAF8, UBE2A, SEC16A, MYCBP, PKIG, LAMP2, SACS, MRPL39, RBM14-RBM4,
GK, EGR1, S100P, MAGED1, ANP32B, RPS21, DNAJC8, VKORC1, ALG5, ABCG5, RPS7, TBC1D4, IARS2, PPP1R8, APOO, TBP, SYNGR2, ABCB1, CNIH1, ITCH, MEMO1, INPP5A, HNRNPR, RPL30, DCXR,
LARS2, HMGCL, GCN1, SERPINF1, CDC25B, TIMM23, CHKA, ATP13A2, POLR3D, TOP1, TRAFD1, BECN1, PPP1R14B, RPL27A, TLE1, CKAP2, RALY, CIB1, CTSH, C4A, TMED3, UBE4A, URM1, RPL4, MID1IP1,
LAMC1, RPS24, ARL6IP5, NANS, PCCB, MSX1, WDR83OS, ATP5F1A, DYNC1H1, C4BPB, ATP6AP1, SUZ12, PPIC, PIP4K2A, SNRPF, PHGDH, SNX17, CBFB, YME1L1, GALNS, A2M, CUL4A, HNRNPM, ARMCX6, RETSAT,
CASP3, ID2, GALNT1, USP33, TBC1D3G, RPL13A, KARS1, NFS1, USP22, PAXIP1, CCL13, CXCL8, SEC61B, TRIM26, HARS1, HPD, GFPT1, RPN2, KANSL1, PRKCZ, COPZ1, GTF2E1, RUVBL1, ELOA, APMAP,
SUV39H1, IGFLR1, TPT1, ATP6V0C, COPG1, DCP2, LAGE3, TCFL5, RPL19, PHC2, APLP2, RCHY1, SKIC8, GMPPA, FBXO7, C1S, TNFRSF1A, EFNA1, GABPB1, MRPL17, RPL26L1, UFL1, G3BP1, CCDC90B, SLC7A1,
ACSL5, HSPE1, NME1, MPZL1, COMMD3-BMI1, ARF4, HNMT, SRSF9, THAP12, SLC3A2, GYS1, MZT2B, TGFBR3, CNOT9, TFAM, AKR1D1, NDUFB3, PRNP, WDR12, S100B, GPC3, PAAF1, AP1AR, MLLT10, SERPINI1,
AMDHD2, ENO3, SEC23IP, TMED1, CETP, ANAPC10, IFI30, GADD45GIP1, DKK1, RPL12, MRPS33, GSTM2, WDR1, GNG7, XPO1, ARL6IP4, DUSP9, SNAP23, BHLHE40, CHERP, CRLF3, DEPDC1, MLH1, TZMP1, WDR6,
HSP90AA1, GAMT, DBR1, STAT5B, ATRAID, LRBA, CPB2, P3H4, ATP5MF, LANCL1, NINJ1, SLC19A2, MSRB2, RCC1L, CFI, MRPS30, EEF1B2, BMS1, MUC7, TDO2, FNDC3B, IPCEF1, TEFM, NUP43, SMYD5,
ASGR1, GEMIN2, ERP29, MICU2, CYP24A1, HEATR3, COA3, MYBPC1, DDX46, XPNPEP1, RFX7, PDE3B, SLC35H1, ACY1, RBP4, CCL20, SCML2, TAGLN, ARHGAP19, PDCD5, ADI1, RANBP9, DLAT, VAT1, POLE2,
USP8, EPRS1, GUF1, SORD, NIPSNAP1, CSE1L, TULP4, NUP98, EEF1E1, CXCL5, SGCB, CH25H, PTPRM, KRR1, UBL5, ECHDC1, RPS8, IFRD2, EVA1B, QDPR, PHF10, ATP5MG, CDCA3, GNG5, TMEM135,
TM9SF4, SEC31A, PLP1, FABP1, TMEM134, ABAT, FBF1, IFT88, BCLAF1, POLG2, P3H1, TTC1, SREK1, EMC7, CLPX, KPNA3, NAE1, COCH, LGALS3BP, GP1BA, SAC3D1, PLA1A, GOLGA3, THYN1, UBE2E3,
GYG2, COPS4, OXSR1, PDIA5, HSPA4L, NT5DC2, MVP, GLB1, TMEM208, AGPS, SERBP1, ENPP2, CORO7-PAM16, MRPL18, ACTG1, SULT2A1, PM20D1, TMA7, PPIG, SHCBP1, GCC2, DUS1L, GTPBP4, CD58, SMG5,
CENPX, SPCS1, SLC17A9, EFHD2, IFT52, PSAT1, RETREG3, RWDD1, TXN2, RPS27A, SHOC2, GTF2IRD1, KIN, R3HCC1, PPID, RMI1, SLC25A40, ERBB3, MAP3K1, RRP12, TTC38, FXN, ARHGAP9, ABCA5, TSG101,
PSMA4, NDUFB1, BAG4, NRIP1, C1GALT1, ELF2, MAGED4B, G6PC3, APRT, LOC128031832, CD151, GCFC2, SPTAN1, SLC22A3, SPHK1, PFDN2, HSBP1, VAMP8, SNX4, WAPL, TOP2B, NEMF, TOMM6, MTO1, PPARG,
WDR82, PNO1, ASF1A, GTF2E2, VPS26A, CETN3, ITPKA, TRMT112, IGF2, MPST, CCL18, RHOB, IMPDH2, DDX5, OXSM, ZDHHC18, ASAP1, CYP1A1, WSB2, MAGEA1, RAB20, PUM2, MLANA, YRDC, NPR2,
DDX1, SRP72, VTA1, LAMTOR3, PCDH9, ARID4A, ADGRG6, SCAMP2, YTHDF3, YIF1A, EIF4EBP3, OTUD3, LRRC47, G3BP2, TCP1, SOAT1, LTF, LRIG1, MX2, PRPF18, PHOSPHO2-KLHL23, UBC, MZT2A, CCT2, FCHSD2,
EPHA2, CXCL6, PSMA6, EIF1AY, NOAZFP, TNNC2, HSD17B2, S100A3, SEPHS1, FOXO4, ATP5ME, RBX1, TPM3, TM9SF1, BOLA2B, CCDC59, SPTLC1, PRKAA1, ADPGK, REEP5, MRPS31, SERPINB6, TPM1, ITPA, MGA,
PTCD3, CYP27A1, OXLD1, MBIP, ATP2B1, LDHC, IFITM2, USO1, ATP5PD, PROSER1, DRAP1, ACTR10, PABPC1, DEK, RPL3, EIF6, TENT5A, TOMM22, MTPAP, UPK3A, TTC12, RBM4, ELL2, IL6ST, CHORDC1,
HHEX, CDC42, GPS1, CSTF1, GAPDH, CNNM3, PITRM1, DNAJC1, BLOC1S1, PRKAR1A, SEMA4D, ARF5, FGGY, SUPT20H, PTS, RTCB, GRB2, DIAPH1, SGPL1, SMN2, LYZ, FGB, STX17, A1CF, LSM7
